# OXTR knockdown 96h HA1E

Organism: Homo sapiens
Source: Enrichr library L1000 Kinase and GPCR Perturbations
Set type: genes differentially expressed after knockdown, knockout, mutation or overexpression of the named gene
Resource: https://clue.io/

Up-regulated or higher (300):
ACOT11, ACSL6, ADAM20, ADARB2, ADCY8, ADORA1, AFF2, AGFG2, AKAP8L, ALDOC, APBA1, APC2, ARHGEF38, ARNT, ARSD, ASH1L, ASMTL-AS1, ATG12, ATG16L1, B3GNT4, BAZ2A, BAZ2B, BMP10, BTN2A3P, C3orf36,
CACNG1, CACNG5, CARD14, CC2D1A, CCDC30, CCDC57, CCL27, CCR3, CCR8, CD226, CEACAM4, CES1, CHRNA10, CHRNA2, CHRNA6, CHRNB2, CHRNE, CIITA, CNR2, CPSF1, CRTC1, CST5, CST8, DBP, DCHS2,
DDR1-DT, DENND6B, DHX34, DIAPH2-AS1, DLGAP1, DNAH2, DOCK6, DOK3, DPF1, DPF3, DRD2, EDA, EDA2R, EDRF1, EFR3B, ERC2-IT1, ERCC4, ETV3, EXOC7, FAABTP, FAM162A, FAM66D, FCAR, FGF23, FKBPL,
FMO6P, FOXL1, FRAS1, FRS3, FSTL4, GABRR2, GCNT4, GDPD2, GFRA4, GIPR, GJB4, GNAI1, GNL3L, GNL3LP1, GOLGA2P5, GPATCH1, GPR173, GPR27, GPR52, GPR75, GRIP2, GRM8, GSK3A, GUCY2F, GVINP1,
GYPE, H3C6, HFE, HIF1AN, HLA-DOA, HNF4A, HNMT, HTR7, IBA57, IFNA21, IKBKE, INE1, INPP5K, ITFG2, JRK, KANSL3, KCNA2, KCNA4, KCNC4, KCNJ5, KHDC4, KIAA1549L, KIAA1654, KIR2DL1, KIR2DL5A,
KIR2DS3, KIR3DL1, KIR3DL3, KLF17P1, KLHL20, KLHL28, KPLCE, KRT35, KRT83, KRTAP4-7, LAMA1, LENEP, LINC00652, LINC01565, LLGL1, LOC100130331, LOC100131510, LOC100131532, LOC100507164, LOC257152, LOC647070, LOC730227, LOXL3, LY9, MAP3K19,
MAPK14, MAS1, MAU2, MC1R, MC2R, MED20, MEPE, MLN, MOSPD2, MPIG6B, MRPS14, MTF1, MTMR8, MTNR1A, MTNR1B, MTRF1L, MUC8, MYO15A, NAA40, NCKIPSD, NENF, NEU3, NMT1, NOS1, NPY2R,
OCLM, ODAD2, OR1A1, OR1F2P, OR2H1, OR2H2, OR52A1, OR5I1, OR6A2, OR7A10, OR7C2, PACC1, PAPPA2, PAX4, PCDHGA9, PCNX2, PDE4C, PEX19, PFKFB4, PGPEP1, PHF20L1, PHF8, PI4KB, PIK3C3, PIN4,
PLAAT2, PLAC4, PLCB2, POM121L2, POU2F1, PRPH2, PSG11, PTPN12, QSER1, RAP1GAP, RAX, RBBP5, RGS6, RHO, RIMS2, RND3, RNF8, RPL18, RRH, SCAND2P, SEMA4G, SEMA7A, SIGLEC7, SIGLEC8, SIRPB1,
SIRT3, SLC19A4P, SLC35E1, SLC5A5, SLC6A2, SLIT1, SMC1A, SMG6, SNX29, SP4, SPG21, SPP1, SSTR3, SUGP1, SYF2, SYMPK, SZT2, TAAR2, TAAR3P, TACR1, TAGLN, TAOK3, TAS2R4, TBX10, TBX19,
TBX6, TCL6, TEX13B, TF, TIAM1, TM2D1, TMEM74B, TMPRSS5, TMSB10, TNPO2, TOX4, TRAV8-3, TRHR, TRIM10, TRPC7, TRPV6, TSPY1, TSR1, TUBB7P, TUBG2, UBR2, UROD, USP29, VAC14, VAMP4,
VIM, VPS13B, VWA7, WDR55, WRNIP1, XIST, ZBTB40, ZBTB44, ZBTB7B, ZC3H15, ZFTRAF1, ZNF154, ZNF221, ZNF224, ZNF235, ZNF274, ZNF3, ZNF335, ZNF384, ZNF419, ZNF45, ZNF460, ZNF576, ZNF696, ZNF839

Down-regulated or lower (300):
AANAT ABL2 ACSM1 ADAM2 ADGB ADM2 AGFG1 ANKMY1 ARHGAP28 ARMC9 ASCC1 ASCL2 ASMT ASXL1 AURKA AURKC AVPR1A BLMH BMP8A BRCA2 BTG4 C10orf95 C22orf31 C5AR2 CACNA1G
CADPS CAPN10 CAPN11 CARD10 CBLB CBLN1 CCAR2 CCDC40 CCDC85B CCDC87 CCNB1 CCNE2 CDK13 CDKN2A-AS1 CEP112 CEP43 CHKB CLTA CNOT1 CNOT9 CNTNAP3B COL4A3 COL4A4 CPAP CRY1
CSTF1 CUL3 CYLC2 CYTH3 DALRD3 DCAF1 DCAF17 DDAH1 DDX28 DDX43 DELEC1 DEXI DGKE DMC1 DRC3 DRD3 DRD4 DUS2 EDIL3 EFCAB6 EIF2B4 EIF5A2 ENTPD2 ERBB2 ERBB3
ERCC6L ERP44 EVI5 F10 FANCA FBXO4 FGF18 FGF8 FNDC11 FOXD2 FOXD3 FSTL1 GABRG3 GAS2L1 GCGR GJA5 GPR135 GPR137 GPR25 GRIK4 GRIN2D GRK1 GRM1 GRM7 GSC2
GTF2A2 GTF2E2 GTF3C2 GUCY1A2 H2BC11 H2BC13 H3-4 HDAC6 HHLA2 HNRNPUL2 HS3ST3B1 HSF2 HSPA8 HTR1D HUS1 IFNA8 IFT54 IFT56 IL17A IL4 IMPG1 INVS IPO5 IRGC ITSN1
JPH3 KATNIP KCND1 KCNE1 KCNK1 KDM4D KIF24 KIFC3 KLHL22 KLHL36 KNL1 KRT33B LDHAL6B LHCGR LIMK1 LINC00588 LINC00837 LMAN2L LOC100131298 LOC1720 LOC57399 LPAL2 LRAT LRIT1 LRRC23
LTBP4 LY6G5C LY6G6E MAP3K6 MAP7D3 MAPRE3 MAST2 MC3R MCAT MGAT5 MMP15 MSH4 MTA2 MTNAP1 MYO5A NACA2 NAGLU NCBP1 NCLN NEUROG1 NF2 NIN NOP14-AS1 NPHP1 NR2C2
NRL NSD1 NT5M NUBP2 NUP54 OCLN OPRM1 OR10H2 OR2J2 OR2J3 ORC5 OTUD4 OTUD7B PANK3 PARP1 PBOV1 PCDHGC3 PDHA2 PDS5B PDXDC1 PGGT1B PGK2 PHTF1 PIAS2 PIGV
PKD2L2 PKNOX1 PLK4 PODXL2 POLG POU4F2 POU4F3 PPARA PPEF2 PPIAL4A PPP1R2C PPP2R5E PPY2P PRDM5 PRKAG2 PRMT8 PRORP PRPS1L1 PRPSAP2 PTPN21 PURG PXDN PYGL QRICH1 RAB28
RAD51 RAD51C RAPSN RASSF8 RAVER2 RFC2 RGS11 RIBC2 RITA1 RNF126P1 RPL21 RPL6 RPS27 RPS29 RPS6 RXFP3 RXYLT1 SAMD4A SAR1A SBF1 SCLY SEC14L3 SETD2 SGPL1 SHMT1
SLC12A4 SLC25A30 SLC25A31 SLC2A8 SLC30A5 SMG7-AS1 SOX14 SOX30 SPTLC3 SSTR5 ST8SIA2 ST8SIA3 STUB1 STX2 SUV39H2 SUZ12 SVEP1 TAF4 TCF3 TCP11 TCP11L1 TEKT2 TES TEX12 TGFB2
TIMELESS TJP1 TMEM238L TRAIP TRIM46 TRMT9B TTC12 TUBGCP2 TUBGCP3 UBE2I UBE3A USH2A USP12 VPS33A WDHD1 WIF1 XCR1 XPO4 XRCC6 YIF1B ZBTB6 ZBTB7C ZIC4 ZNF35 ZNF41
